Organism: Homo sapiens
Source: Harmonizome dataset Tahoe Therapeutics Tahoe 100M Perturbation Atlas
Set type: drug perturbation
Association: gene-drug perturbation associations by differential expression of gene following drug perturbation
Measurement: gene expression by RNA-seq

Increased expression (100):
- MYH9 (myosin heavy chain 9)
- FLNB (filamin B)
- PLEC (plectin)
- TRIO (trio Rho guanine nucleotide exchange factor)
- PODXL (podocalyxin like)
- KRT17 (keratin 17)
- TMSB4X (thymosin beta 4 X-linked)
- BHLHE40 (basic helix-loop-helix family member e40)
- TNIP1 (TNFAIP3 interacting protein 1)
- KRT6A (keratin 6A)
- EFHD2 (EF-hand domain family member D2)
- LOC112694756 (uncharaterized LOC112694756)
- FLNA (filamin A)
- MSN (moesin)
- EEF2 (eukaryotic translation elongation factor 2)
- NCOR2 (nuclear receptor corepressor 2)
- OGA (O-GlcNAcase)
- KRT14 (keratin 14)
- RPL3 (ribosomal protein L3)
- CPNE1 (copine 1)
- LMNA (lamin A/C)
- GRB10 (growth factor receptor bound protein 10)
- NONO (non-POU domain containing octamer binding)
- BLCAP (BLCAP apoptosis inducing factor)
- SLC6A6 (solute carrier family 6 member 6)
- CEP250 (centrosomal protein 250)
- APP (amyloid beta precursor protein)
- NUMA1 (nuclear mitotic apparatus protein 1)
- EZR (ezrin)
- ESYT2 (extended synaptotagmin 2)
- ARGLU1 (arginine and glutamate rich 1)
- MPRIP (myosin phosphatase Rho interacting protein)
- ANKRD33B (ankyrin repeat domain 33B)
- SLC2A1 (solute carrier family 2 member 1)
- APLP2 (amyloid beta precursor like protein 2)
- CEMIP (cell migration inducing hyaluronidase 1)
- LAMA5 (laminin subunit alpha 5)
- PGK1 (phosphoglycerate kinase 1)
- YBX3 (Y-box binding protein 3)
- NCOA3 (nuclear receptor coactivator 3)
- BCL2L1 (BCL2 like 1)
- ANXA1 (annexin A1)
- MED15 (mediator complex subunit 15)
- HLA-C (major histocompatibility complex, class I, C)
- HNRNPU (heterogeneous nuclear ribonucleoprotein U)
- TGM2 (transglutaminase 2)
- CD59 (CD59 molecule (CD59 blood group))
- LAMC1 (laminin subunit gamma 1)
- KDM3A (lysine demethylase 3A)
- ITCH (itchy E3 ubiquitin protein ligase)
- DIDO1 (death inducer-obliterator 1)
- PTTG1IP (PTTG1 interacting protein)
- EHBP1L1 (EH domain binding protein 1 like 1)
- ITGA3 (integrin subunit alpha 3)
- SDC4 (syndecan 4)
- NFATC2 (nuclear factor of activated T cells 2)
- SRRM2 (serine/arginine repetitive matrix 2)
- EIF4H (eukaryotic translation initiation factor 4H)
- DSCAM (DS cell adhesion molecule)
- MEGF6 (multiple EGF like domains 6)
- NAB1 (NGFI-A binding protein 1)
- SMAD3 (SMAD family member 3)
- EMP1 (epithelial membrane protein 1)
- HSPG2 (heparan sulfate proteoglycan 2)
- EWSR1 (EWS RNA binding protein 1)
- RASA3 (RAS p21 protein activator 3)
- PRELID3B (PRELI domain containing 3B)
- RLIM (ring finger protein, LIM domain interacting)
- GUK1 (guanylate kinase 1)
- MYOF (myoferlin)
- SQLE (squalene epoxidase)
- SF3B1 (splicing factor 3b subunit 1)
- RBM39 (RNA binding motif protein 39)
- PTMA (prothymosin alpha)
- HNRNPA1 (heterogeneous nuclear ribonucleoprotein A1)
- SERINC3 (serine incorporator 3)
- AHNAK2 (AHNAK nucleoprotein 2)
- KRT8 (keratin 8)
- APOL2 (apolipoprotein L2)
- SLC5A3 (solute carrier family 5 member 3)
- SPAG9 (sperm associated antigen 9)
- YBX1 (Y-box binding protein 1)
- HNRNPA2B1 (heterogeneous nuclear ribonucleoprotein A2/B1)
- PHLDB2 (pleckstrin homology like domain family B member 2)
- MARCHF6 (membrane associated ring-CH-type finger 6)
- AFAP1 (actin filament associated protein 1)
- MT1X (metallothionein 1X)
- PPP1R15B (protein phosphatase 1 regulatory subunit 15B)
- MYO10 (myosin X)
- ZMIZ1 (zinc finger MIZ-type containing 1)
- GPRC5A (G protein-coupled receptor class C group 5 member A)
- CAP1 (cyclase associated actin cytoskeleton regulatory protein 1)
- SPTAN1 (spectrin alpha, non-erythrocytic 1)
- AHDC1 (AT-hook DNA binding motif containing 1)
- MN1 (MN1 proto-oncogene, transcriptional regulator)
- PPP1R15A (protein phosphatase 1 regulatory subunit 15A)
- MORF4L2 (mortality factor 4 like 2)
- HIVEP2 (HIVEP zinc finger 2)
- CLTB (clathrin light chain B)
- SH3PXD2A (SH3 and PX domains 2A)

Decreased expression (100):
GAPDH CD55 TIMP3 PDE4D IL1RAPL1 HSP90AA1 MTSS1 RPS8 MT2A DPYD TPT1 ITGA2 RPS6 CD44 POTEF S100A10 SLC35F3 IFITM1 RPLP2 GNAS SAMD9 IFI6 RPS13 RPS23 CDK6
OSMR ENO1 YWHAB HMGA2 RAI14 PALLD RPS19 RPS12 ABI3BP PRSS23 B2M RPS25 RASAL2 RPS15 IGFBP4 ZMYND8 CAV1 IFITM3 RPL8 RPLP1 GBE1 PPDPF ANKRD12 MBNL1 HSPA5
ERC2 SLC38A2 RPL12 TM4SF1 RPL30 ALCAM IFI16 RPL32 MDK FAF1 LRRFIP1 HIVEP3 CLU RPS29 KCNMA1 EIF4G3 RPL34 JMJD1C BRIP1 EFNA5 HMGA1 CDCP1 HM13 RAD51B SERPINE2
RPS24 RPL37A STC1 KLF5 KMT2E RPL5 S100A9 ASH1L EGFR LMO7 MTAP HSPH1 IMMP2L RABGAP1L HERC4 DOK5 EXT1 RPS21 IFI27 FOXP1 CYB5R3 N4BP2L2 FTL RPS11 RPL9

Gene list: Drospirenone_Hs 766T
Drospirenone perturbation in Hs 766T cell line (Tahoe Therapeutics)
